# K562_GSK J1_10nM_24h

Organism: Homo sapiens
Source: Harmonizome dataset Sci-Plex Drug Perturbation Signatures
Set type: drug perturbation
Association: gene-drug perturbation associations by differential expression of gene following drug perturbation
Measurement: gene expression by RNA-seq

GSK J1 10nM perturbation in K562 cell line at 24h timepoint (Sci-Plex)

Increased expression (500):
PRKCA, SIK3, GOLGA4, MUSK, ALDH1A2, RPS2, ZEB2, KMT2C, CPED1, KIAA1958, CEP350, FAM222B, SPTBN1, TMEM135, SCAF11, RERE, MYO1D, KIF2A, SQSTM1, GRB2, PRAME, ENO1, HBG1, STAT3, ATG7,
CAPZB, RPLP1, MDN1, NIPBL, RPS8, LARP4B, MICAL3, RNF24, BCAS3, PRKDC, WDR4, AHDC1, PACS1, CHD4, CLTC, ENSA, SMYD3, INTS4, RB1CC1, USP33, NECTIN2, RPS6, KIAA0319L, UBN2, INSIG1,
STXBP5, PDLIM5, DIDO1, ZNF106, NCOA3, ATP6V0A1, SUPT6H, TOM1L2, ABHD3, ANK1, LCLAT1, SFPQ, TRAPPC8, NOL10, RAB1A, CDC42SE2, RNASE3, STON2, DYNC1H1, RAD21, POTEF, TOMM20, SRRM2, TCF7L2, SRSF7,
U2SURP, PNKD, ITCH, ELAPOR2, AAK1, ZNF451, LRPPRC, BAZ2A, ATM, IQSEC2, PTPN7, PHLPP1, PHF14, NUSAP1, TJP1, KDM3B, PLD3, TFPI, ATP1A4, MAML2, CWC27, GDNF, MYO9B, GOLM2, NAA15,
PTH2R, KDM6A, RPL19, ARHGAP6, NBEAL1, HSPA8, HUWE1, RUSC2, RPS19, HERC2, TPX2, ZRANB2, CENPP, NSUN2, TM9SF3, ADNP, RPL14, TSC22D2, MED13, PPP1R12B, CENPE, AFF4, CRPPA, PDE8A, PIGL,
WDR70, PTPRC, SOX6, YME1L1, RORA, DLGAP3, PCMT1, MRPS35, ANKRD11, MED15, TPT1, SCFD1, ARHGAP21, CSNK1G2, FAM133B, ARL8B, TMEM192, SCAF8, RPL32, BACH2, KEL, DHDDS, FOXK1, RTF1, RPLP0,
HMGCS1, UBE2N, ATP11B, TOR1AIP1, CALR, CUL3, CAPN7, OXNAD1, INVS, FAU, MBTD1, NFATC3, SON, ELF2, CTCF, ATP6V1D, TOP2A, TBCK, CCDC88A, PUM1, DCHS2, SNX9, RNF138, CUL5, BCOR,
C6orf89, SMCHD1, SPTLC2, HIF1A, HERPUD2, MAP3K5, EIF3I, MAP4K4, COX6A1, CLSTN1, TTC17, CNKSR3, MAN2A1, STAU1, SEC24A, UBE3C, RPS12, CHST11, UGGT1, DOCK9, NDUFAB1, MAN1A1, SLC39A11, PDIA6, PSMA5,
FNDC3A, ZNRF1, N4BP2L2, UBE2Q2, MTMR3, TOX4, FTL, VPS41, ARIH1, ERBIN, PLCD1, TMEM267, DSTYK, LRRFIP2, ADGRV1, HELLS, CBL, USO1, YEATS2, KLHL18, SERP1, GBE1, SF3B1, JMJD1C, PPP2R1B,
EIF3D, MAN1A2, ZNF445, WNT5B, FRYL, AP3M1, NOSIP, TAOK3, KLHDC10, WDR41, DDX56, GRAMD1A, HIPK3, CDK19, MRPL42, SYAP1, R3HDM2, NME1, MYADM, SETD2, ANKRD17, PRR11, APBB2, SMG1, KDM4B,
ATRN, CCDC91, XYLB, PAICS, MACF1, ZFYVE28, VWA8, SPAG9, SEC24B, ARHGEF3, ASPM, CHD7, ARHGAP18, ACTG1, CDC123, CLCN3, ZC3HAV1, NCOA1, ATRX, CATSPERB, BZW2, NUCKS1, MTA3, RPL3L, HIRA,
RPL5, P3H1, PDSS1, NAT10, ADIPOR2, SEPTIN6, SAP130, AUH, FER, ROBO2, DHX32, VPS13B, SERPINB1, ARHGAP12, MAP4K3, KIAA1191, LIMK1, ITGB3BP, ZSWIM6, ILRUN, NUBPL, PAN3, TCF12, MAP4, KLHL20,
PEX14, ASH1L, P4HA1, PITRM1, CDK5RAP2, ABCB7, ADCY8, PRKRA, CFDP1, SEC62, ASPH, TAOK1, NUP98, NUMBL, GNPTAB, ATP6V0E1, RCOR1, LAMP1, NEK1, ABI1, HMGB2, ELOVL1, EIF4G3, UBR3, GRINA,
UQCC1, KMT2E, DESI2, PRPF6, ETF1, ZBTB38, ZFAND6, VPS72, MEF2C, GALNT12, TTF1, SLF1, ATG13, UTP20, MRTO4, APPL2, FAM117A, ZBTB35, PCSK6, RABGAP1, MCFD2, RPS6KB1, CDC73, DNTTIP2, RPL37,
LSR, CRADD, SLC25A23, MKNK1, QRICH1, GUSB, TMEM164, MAP2K4, PLIN3, RPLP2, POU2F1, EXPH5, ABHD17B, SEC24C, ENOX2, RNF216, GTF3C1, HELQ, HNRNPUL1, PCMTD1, NLK, SCAMP4, RNF13, CRBN, ZNF367,
SULF2, TM2D1, ATP6V0B, CTDSP1, CMIP, TET1, LMAN1, MYH9, DAPK1, RPL35A, PHACTR2, ANO10, CIAO1, SLMAP, MRPS18B, METTL21A, OPA3, GPATCH8, NQO2, HYCC2, OSBPL8, TRAK1, NOMO1, ACER3, TRNT1,
GSPT1, RBM15, STX3, HP1BP3, RINT1, CFAP70, GLG1, PKN1, PCCA, RAD51B, TM9SF2, BAIAP2, DST, SORCS1, OGT, CEP57L1, UBL4A, LPAR5, UVRAG, HSD17B11, FUS, POLR2A, NCOR1, HGS, ARL15,
DCAF6, TMEM131, DDX6, DNPEP, FCF1, BUB1B, SUCLG2, CERCAM, ESF1, RUNX1, AHCYL2, SASS6, METTL2A, SMAD5, EIF4E, UBXN8, MAP2K5, ZNF440, EHBP1L1, MAGT1, TET3, ITPRID2, HERC4, ATP5PO, RPL23,
MTDH, PARP4, EEF2, AXIN1, AURKAIP1, RALY, DSC3, HECTD1, PRKAR2A, ZNF655, LYN, PAXIP1, EXOC6, CCT4, RAB10, SH3GL1, RSL1D1, HSP90B1, BMS1, PPP1R21, DENND5B, LINS1, IBTK, UBE2E1, TYW1B,
TGFB1, EDARADD, CAMLG, WDR26, ZBTB41, SREK1IP1, CCDC82, RPL37A, NIFK, MRPS15, PDSS2, ECI1, SCAF4, DNAJC5, WDR33, NFKB1, RAVER1, STAT2, PTGES2, DOCK2, VPS53, COG7, PEAK1, NAA16, NAE1

Decreased expression (500):
PRKCB, MED13L, GPC5, TIMP1, PI4KA, LRBA, DIAPH1, FHIT, PTPN12, FAM13A, EIF2B3, GFPT1, BMP2K, BCL2L1, TRIM27, ABL1, ZMYND8, GLUL, SATB2, SLC38A1, FAF1, FBXO11, IMMP2L, FAM178B, EPB41,
CALU, MYB, ANTXR2, USP47, PIK3CB, ADAM10, MGAT5, PRRC2C, CANX, MTHFD1L, PUS7, KDM2A, RELN, BSG, SND1, SLC2A3, ZNF609, OCIAD1, PCM1, DIP2B, PTK2, FARS2, CDK6, SOS1, HEATR1,
LARP1, MAST2, CCDC57, ADGRB3, XPO1, SCARB1, MAPK1, IGF2BP3, ARHGEF12, HECTD4, CHCHD3, CCAR1, TFRC, FDFT1, UGGT2, ATAD2B, ATP2A2, NRDC, USP34, SGMS1, MMS22L, SIL1, DNA2, RSRC1, RPL30,
KANSL1, PSME4, TLN1, PABPC1, HERC1, TPR, SACK1A, NUP214, EXOC4, GAPDH, UBE2G2, SMC4, SLC1A5, SF3B3, ATF7IP2, SLC20A1, PPP1R9B, FBXL20, BRWD1, SRPK1, AP3B1, RREB1, YARS1, ECPAS, CABIN1,
TTC3, BLVRB, TNFAIP8, NCALD, PREPL, TNKS, CYP20A1, STRN3, RABGAP1L, CHD9, GPBP1L1, DTNBP1, DNAH14, SPRED2, MTCL2, FASTKD1, GSK3B, PSME3IP1, CDKAL1, PARD3B, MBNL1, NBAS, KMT2A, SMARCA4, KDM1B,
REPS1, CTSD, ACTN4, SLC7A11, THADA, FNDC3B, ACBD6, FAM193A, HIBADH, NSD1, FDPS, AOPEP, WASF2, CELF1, TMC6, ACTR3C, ZNF638, SEC13, ARID1A, EEF1D, PRKAR1B, GAB2, FNBP1, SEMA4B, UBA6,
DRC8, TRPC4AP, AP1G1, GABRG3, PDXK, IGF2R, TIMELESS, SLC20A2, NDUFAF6, BICRAL, SKIC3, HSPA5, SUSD1, MBOAT2, SFTPA2, TMEM181, AFF1, TAF15, EPRS1, VPS13D, TFCP2, RAB27A, ABO, CALN1, NR3C1,
IARS2, ENOSF1, ZFPM2, SKA2, ZNF518A, DNMT1, STIL, ATXN2, RNF111, SETD5, GTF2E2, TCERG1, TTC7B, POLA2, AHCTF1, ANKRD27, RAB21, PSMA1, SRSF11, WRN, CCM2, XPO5, CYRIB, NUP153, TYW1,
EIF1, ELOVL5, HBG2, FAM168A, MARK3, RHOH, CTR9, S100PBP, SNAP29, USP6NL, SUPT20H, ATAD3A, MYO18B, RFWD3, KAT2B, KCTD20, ERI1, PAFAH1B1, UBE2K, PARN, UBAP2, LRRC8B, PARPBP, WARS1, APBA2,
HNRNPF, SLC7A1, WWP2, NT5DC1, DIAPH3, AP2B1, SESN2, SLC3A2, PHF20, GYS1, COASY, CLNS1A, UBTF, LONP1, YWHAE, EIPR1, BRI3BP, R3HDM1, IQGAP1, AMFR, GATAD2A, RAP1GDS1, RBBP8, BAZ1B, PHIP,
AGPS, HSPG2, TANGO6, ST3GAL3, CTSH, MICU2, QSER1, GABPB1, TOP3A, RSBN1L, ATF5, GON4L, SRP72, NIBAN1, HIBCH, CCT3, CSMD1, TNIP1, TMEM44, SENP5, TRIM56, UBC, NCBP1, CLIP1, RNF157,
RNFT2, CTBP2, CSE1L, SLC16A1, LNPEP, CSPP1, MOB3A, ERC1, TUBB, IDE, SSBP3, UPF3A, TES, ITFG1, ZSWIM8, DMTF1, OSBPL6, SENP6, DSG2, TTC28, CARM1, SQLE, RTN3, HNRNPM, PTDSS2,
MAP3K14, C1orf159, SPIRE1, TBC1D22A, ATP11A, ZNF148, TP53BP1, RPS15, WIPF2, MTG2, SLC10A7, CDC42, UIMC1, SLC25A37, ZBTB20, B3GALNT2, ISG20L2, TAC4, IWS1, STIP1, BCAT1, B4GALT1, RBM33, NUP210, KCNK1,
GLYR1, MAP3K3, PPARD, ZNF706, NCOA2, PPP1R12A, SOD1, RABEPK, PFKFB4, HIPK2, SENP7, TRPM7, PANK3, TRAPPC12, ZNF804A, FYN, ASAP1, EIF4G1, KIF15, RAB3GAP2, GTF3C2, NAA50, RACK1, CREB3L2, PDCD11,
KIAA1586, PCYT1A, TMSB10, TRIM24, NR1H2, C21orf58, YTHDC2, MAP4K5, DNM1L, APOC1, ERI3, TMEM87B, TMBIM6, ENPP3, CAVIN1, GPATCH4, DNMT3B, MCM3AP, SERINC5, PPP6R2, NLRP1, RMDN3, SAMSN1, NDC80, RPL12,
ABCC4, LRIG1, ARFGEF1, HOXB3, MARCHF6, CAPN1, UBE3D, SAFB, USP12, DIS3L2, RALGAPA1, EFTUD2, LMBR1, CDCA5, RAB11A, SNX3, AGFG1, MSI2, BPTF, RUBCN, LIN9, ENKUR, CHSY1, WDPCP, DEPDC1B,
ZDHHC14, ARIH2, DDHD1, NAV1, EHBP1, ERCC8, SLC38A6, NPRL3, AGO3, RPS4X, DLG1, CLASP2, SCAP, PARD6B, MKLN1, ARHGEF6, UQCRH, PNISR, ZC3HC1, EPC2, ZCCHC14, TIMM23, DCAF10, ZFYVE9, TXNDC12,
ZCCHC7, RCOR3, MAPK1IP1L, PRKD3, RDX, GRAP2, SEPTIN9, DCUN1D4, BLTP3A, EVL, LRRC61, STXBP1, DGKH, VRK1, ARID4B, METTL16, RACGAP1, KCNK5, ZNF592, POLA1, ZFAND3, COPG2, CEP83, ARHGAP11A, ST8SIA6,
FAF2, CD81, NOL4L, N4BP2, RNASET2, SCLT1, ECE1, COMMD10, WDR7, DNAJC3, WWC2, GTF3C4, USP42, RSF1, ZNF562, CLIC4, ADAM17, SFXN1, HNRNPL, BRWD3, FAM20B, TANC2, USP3, RPL27A, H4C3,
COPA, NCAPG2, PRRC2B, CCNI, RAD51, KDM5A, TEAD1, ERCC3, CREM, TMCC1, CEBPZ, CPSF3, EPS15, MCCC1, MTHFR, TTLL3, ABL2, FAM117B, FBXO42, BTBD7, G3BP1, USP37, KLHL23, RAD23B, ENTPD5
